Organism: Homo sapiens
Source: Enrichr library LINCS L1000 Chem Pert Consensus Sigs
Set type: genes differentially expressed after treatment with a drug or compound
Resource: https://maayanlab.cloud/sigcom-lincs/#/Download

Up-regulated or higher (248):
ABAT ABL1 ABLIM1 ACSL1 ACVR1B ADA2 ADAP1 ADCY9 ADGRA3 AGT AK4 AKR1C3 ALDH2 ALDOB ALOX5 ANK2 ANXA3 ANXA6 AOC1 AP1S1 ARMCX2 ASB13 ASCL1 ASRGL1 ASS1
ATXN1 BACE2 BEX1 CA12 CA9 CACNA1D CALM3 CAMKK2 CAP2 CBX1 CCL11 CDA CDH17 CDK5RAP3 CEACAM5 CENPU CHFR CHL1 CHP1 CLC CNN1 CNTNAP2 COL6A1 COQ8A CPD
CPE CXCL1 CXCL3 CXCL6 CYP3A5 DACH1 DACT1 DDAH1 DEFB1 DEPTOR DIP2C DMXL2 DSC2 DUOX2 EAPP EEF1A2 EFHD1 ELANE ENC1 ENOPH1 EPCAM EPS8L3 EREG F13A1 FABP1
FBP1 FBXL5 FGF13 FGFR4 FNBP1 FTO FXYD2 FZD5 GATM GBP2 GCA GDPD5 GIPC2 GOLM1 GPC4 GPRC5B GPX2 GPX3 GREB1 GSTT1 GTF3A HAL HEPH HILPDA HMG20B
HMGCS2 HNMT HSPB8 IARS2 ICA1 IDH2 IGFBP5 IMPA2 INPP4B INSR JADE1 JPT1 KCTD3 KDELR3 KHDRBS3 KIF5C KLK10 KLK11 KLK12 KLK6 KLK7 KRT18 LASP1 LGALS4 LGR4
LMNB1 LRRC32 LTBP1 LYZ LZTS3 MAP3K1 MAPK13 MARCKS MCTP1 MED1 MGAT4B MGP MRPS2 MS4A3 MXRA5 NACC2 NCAM1 NEBL NGRN NHERF1 NPAS2 NPTX2 NQO2 NRCAM NUAK1
NUDT4 NUP85 OLFM4 PAEP PAPSS2 PARP2 PCNA PDZK1 PDZK1IP1 PDZRN3 PEBP1 PELI1 PFKFB3 PIK3C2B PLA2G2A PLAAT3 PLK2 PLN POLD4 PPFIBP2 PPP1R26 PPT1 PRSS3 PTPRN2 RAB20
RAB23 RAB25 RAP1GAP2 RARRES2 RASA4 RBM47 REG1A RFC2 RHOB RNASE2 RNASET2 RNF128 RNF44 S100A11 S100P SAMSN1 SATB2 SCG2 SERPINA1 SERPINB1 SHTN1 SLC16A5 SLC1A4 SLC24A3 SLC37A4
SLC38A1 SLC3A1 SLC46A3 SLC7A7 SLCO2A1 SMYD2 SNCAIP SNX7 SORL1 SPINK1 SPINT2 SPRY2 ST6GAL1 STAR STON1 STUB1 SULF1 SULT1C2 SYNGR2 TBC1D16 TFF1 TFF3 THOC7 TIAM1 TLE1
TLR4 TMEM176B TMPRSS3 TMT1A TNFRSF11B TNS3 TOM1L1 TPBG TRAPPC3 TSPAN12 TSPAN8 TTC39A TYRP1 UCP2 VAMP8 VCAN VIL1 WFDC1 YWHAB ZNF443 ZNF652 ZNF91 ZNF93

Down-regulated or lower (245):
ITM2A, ST13, GNG11, PKP1, TIMP3, CSTA, NKX2-1, COMT, LPAR1, SELENBP1, SFTPD, FEZ1, DBI, DOCK10, HINT1, ID1, MAGEA4, CHIC2, ITGA6, CYBRD1, IFI27, SRPX, TMEM41B, ODC1, THOC2,
MCOLN1, PDGFC, ANXA1, CXCL10, CHI3L1, LAMP3, DSC3, PSMD2, ATP1B3, AQP3, MT1X, MDK, NPY, LY6E, RHOC, SCGB2A1, MAT2A, MAOA, STAP1, RDX, MN1, IGFBP6, TRAM1, RCN2, PDE4DIP,
OAT, MAGEB2, NRIP3, KRT81, GNAS, INHBA, CD52, SLC34A2, POLR2I, SNAI2, ST3GAL5, CD9, EMP1, ADRB2, RGS16, PSG5, HLA-DQA1, HSPA1A, S100A2, SPINK2, HEY1, STK32B, CTNND1, AXL, AQP1,
HSPA8, S100A8, HOPX, PTHLH, CXCL13, KRT5, MGST3, DHRS3, DLX2, FN1, SFN, RRAS2, DUSP2, KCNS3, OSR2, ECM2, POLR2L, KRT14, MMP7, FBXO11, IGLL1, IFI6, MSX1, OLR1, NPR3,
TFPI, IL1A, WFDC2, CPM, STK17A, WIF1, LTBP2, LAPTM4B, SLPI, FOLR1, PRDX1, RGS10, LPXN, ADH1B, RGCC, SERTAD3, MIA, DIPK1A, SIK1, LDHB, ZNF750, GAS1, SFTPB, FST, NXT2,
ALCAM, GCLM, SDCBP, EPHA3, COX7A2, SDC3, FABP5, CCN2, PLTP, NETO2, GPR37, KRT17, MAGED1, CD48, CES1, PTGES, KRT7, FSD1, C3, SOD1, BAALC, DIMT1, BTG3, TXNRD1, SFTPA2,
NEFH, STOM, C4BPA, CNP, RASA1, APOC1, RNASE1, ADIPOR2, IGF2BP3, SLC7A11, ITPRID2, STEAP1, ELF5, CD69, SCPEP1, GPRC5A, VEGFC, MBOAT2, AQP4, EGR2, MALL, FAM3C, NKX2-2, TP63, APOD,
TSPAN13, RAPGEF2, RSAD2, SERPIND1, IKBKE, TMEM50B, NT5E, CACNA2D2, FASN, MXRA7, ELOVL5, ETNK1, NVL, SERPINB2, SFTPC, MAGEA3, AK1, DYNLT1, TCF4, DLX5, GABRP, DYRK3, KRT6A, SRGN, LPL,
HPGD, CLDN4, ME1, RGS1, UQCRQ, PPP1R15A, TIPARP, IDO1, MAGEA12, TMEM158, SGK1, NRN1, PON3, IER2, EFEMP1, PRAME, NTRK2, TGFBI, MEOX2, CCL19, TACSTD2, CYTL1, FABP4, MAGEA6, RUNX3,
SCGB1A1, HMOX1, AKR1B1, SPRR1B, CD59, LBH, CTSB, ID3, CYP4B1, EGFL6, LGALS3BP, S100B, PXMP2, ADM, PENK, IKZF1, PRDX6, IFI16, NDRG2, AGTR1

Set: KU-C104226
